GSE102467 1 V 2 PAZOPANIB HUMAN
Homo sapiens, Enrichr library RummaGEO DrugPerturbations 2025

Study: GSE102467
Set type: genes differentially expressed after treatment with a drug or compound
Resource: https://rummageo.com/

Up-regulated or higher (1161):
A4GNT, AAK1, AARS1, ABCA3, ABCC12, ABHD1, ABHD4, ABLIM1, ABTB1, ACAD11, ACAP2, ACBD4, ACCS, ACD, ACKR4, ACTMAP, ACVR1, ADAM9, ADAMTS13, ADAMTSL1, ADCY6, ADM2, ADPRM, ADRA1A, ADTRP,
AFDN, AFF4, AGAP2, AGAP4, AGFG2, AGO3, AGO4, AGPAT4, AGTPBP1, AHI1, AHNAK2, AICDA, AIG1, AJUBA, AKAP12, AKAP8L, AKAP9, AKNA, AKT3, ALDH1L2, ALDH2, ALG13, ALPK1, ALS2, AMMECR1L,
AMOTL2, AMT, ANK2, ANKAR, ANKFN1, ANKIB1, ANKK1, ANKMY2, ANKRA2, ANKRD10, ANKRD11, ANKRD36, ANKS1B, ANKS3, ANKZF1, ANO6, AP1G2, APBB2, APH1B, APLP2, APP, ARFGEF3, ARG2, ARGLU1, ARHGAP23,
ARHGAP32, ARHGAP8, ARHGEF2, ARHGEF25, ARHGEF7, ARHGEF9, ARL4D, ARMC12, ASMT, ASMTL, ASNS, ASPHD1, ASS1, ATF3, ATF4, ATF5, ATF6, ATF7, ATG16L2, ATM, ATP6V0A2, ATXN2, ATXN2L, AXL, AZIN2,
BACH2, BCAM, BCAR3, BCAS1, BCAT1, BCKDHA, BCL2L13, BCL2L2, BCL6, BCLAF3, BEND6, BEST1, BET1L, BEX2, BEX4, BICD1, BLTP1, BLTP3A, BMP8A, BRAF, BRSK1, BRWD1, BSN, BTAF1, BTBD8,
BTG1, BTNL9, C14orf132, C1D, C1QTNF6, C1QTNF7, C22orf23, CA3, CA5A, CACNA1H, CACNA2D1, CACNA2D2, CACNB1, CACNB3, CACNG8, CALCOCO1, CALCOCO2, CAMK1D, CAMK2D, CAMTA2, CAPRIN2, CARS1, CASTOR1, CBR3, CC2D1A,
CCDC194, CCDC50, CCDC57, CCDC9, CCDC91, CCL2, CCN2, CCNB1IP1, CCNI, CCNL1, CCNL2, CCPG1, CD27, CD55, CD68, CDC42BPA, CDC42SE1, CDCP1, CDH19, CDK19, CDKL1, CDKL3, CEACAM19, CEBPG, CELF5,
CELSR3, CES3, CFAP263, CFAP36, CFAP70, CFAP73, CFH, CHAC1, CHD6, CHRD, CIDEA, CIRBP, CLCN5, CLEC1A, CLEC2D, CLIC4, CLIP1, CLIP3, CLIP4, CLMN, CLVS1, CMIP, CNOT12, CNTNAP2, COL16A1,
COL6A2, COLGALT2, COLQ, COMMD3-BMI1, COPA, COX19, CPA4, CPNE1, CRACD, CRAMP1, CREBRF, CRELD1, CRTC3, CSAD, CSGALNACT2, CSNK2A2, CTC1, CTNNA1, CTTNBP2NL, CUL7, CX3CL1, CYFIP2, DCAF4, DCT, DDIT3,
DDIT4, DDX17, DEF6, DEMA1, DGAT2, DGKA, DGKD, DGKH, DLC1, DLGAP4, DMBT1, DMGDH, DMTF1, DMXL2, DNAH1, DNAH5, DNAJC6, DNHD1, DOC2A, DOC2B, DOCK3, DOCK6, DOCK7, DOCK9, DRC4,
DSCAM, DSG2, DST, DTX3, DUS4L, DUSP12, DYM, DYNC2H1, DZIP1, ECHDC2, ECPAS, EDN1, EEF1A1, EEF1AKMT4-ECE2, EFCAB13, EFCAB6, EFEMP2, EFHC1, EFNA3, EIF1, EIF2D, EIF2S2, EIF2S3, EIF3C, EIF4A2,
EIF4EBP1, EIF4G3, ELAPOR2, ELP2, EML2, EML4, ENTREP1, EPB41, EPHA10, EPHA2, EPRS1, EPS15, ERFE, ERN1, ERP29, ERRFI1, ESRP1, ETV4, ETV5, EVI2A, EVL, EXD3, EZH1, FAM114A1, FAM149B1,
FAM186A, FAM193B, FAM219B, FAM228B, FAM50A, FAM53A, FAXC, FAXDC2, FBF1, FBLL1, FBRS, FBXL2, FBXL20, FBXL4, FBXO44, FBXW11, FBXW4, FCGBP, FGF1, FGF19, FGF20, FGF21, FGFR1OP2, FHL2, FIG4,
FKBP10, FLNA, FLNB, FLRT1, FNBP4, FNDC4, FOSL2, FOXC1, FSIP2, FUT1, FUT3, FYN, FYRD1, GAA, GABBR1, GADD45A, GADD45B, GAL3ST4, GAN, GAPT, GARRE1, GARS1, GASK1A, GATAD1, GATAD2B,
GCFC2, GDF15, GDF7, GDI1, GFPT1, GGA1, GK5, GLB1, GLB1L2, GMIP, GOLGA2, GOLGA6B, GOLGA8A, GOLGA8B, GOLGA8N, GOLT1A, GORAB, GPATCH2L, GPBP1L1, GPCPD1, GPR173, GPT2, GPX8, GRAMD1A, GRB10,
GRIPAP1, GRPEL2, GSDMB, GSDME, GSN, GTF2IRD1, GTPBP2, GUSB, GYG2, HAVCR1, HCRTR1, HDAC10, HECTD4, HERPUD1, HERPUD2, HES7, HHIP, HID1, HIP1, HIPK2, HKDC1, HLA-B, HLA-C, HLA-E, HLCS,
HOXC6, HOXC8, HPS4, HRK, HSD17B13, HSPA12A, HSPA13, HSPA9, HSPG2, HYOU1, IARS1, ICA1, ICAM1, ICAM5, IDH1, IDO2, IDS, IFNGR1, IFRD1, IFT122, IFT27, IGDCC4, IGF1R, IKZF3, IL17D,
IL33, IL6, IMPACT, INHBC, INHBE, INPP4B, INPP5B, INPP5J, INSC, INSR, INTS6L, INTU, IQCB1, IRAG1, IRF2BP2, IRF3, IRF5, IRF9, ISCU, ITGA10, ITGA8, ITIH6, ITPR1, IVNS1ABP, JAK1,
JAK3, JDP2, JMJD1C, JMY, JOSD1, JPH3, JRKL, KANSL2, KCMF1, KCNG1, KCNIP2, KCNJ11, KCNJ4, KCNMA1, KCNT2, KCTD20, KDM5B, KDM6B, KDM7A, KHDC4, KHNYN, KIAA0408, KIF1A, KIF27, KIF5A,
KIZ, KLC4, KLF10, KLF4, KLF6, KLHDC10, KLHDC7B, KLHL17, KLHL24, KLHL28, KLHL3, KLK6, KNDC1, L1CAM, L3HYPDH, L3MBTL1, LAMC3, LAMP3, LARP1, LATS2, LBP, LCAT, LDB2, LDLRAD2, LENG8,
LHFPL3, LIAS, LIF, LLGL1, LMBR1L, LMCD1, LMNB2, LMNTD2, LNPEP, LNX1, LONP1, LONRF2, LOXL2, LOXL3, LPAR2, LPP, LRIF1, LRRC37B, LRRC8D, LRRFIP2, LTBP3, LUC7L3, LYST, MACF1, MAEL,
MAFG, MAFK, MAP10, MAP1LC3B, MAP2K5, MAP3K10, MAP3K14, MAP3K2, MAPK11, MAPK8IP3, MAPT, MARCHF6, MARF1, MARK1, MARK4, MARS1, MAST2, MBTD1, MCF2L, MDM4, MED13, MED13L, MED8, MEDAG, MEF2A,
MEF2D, MEGF11, METTL22, METTL25B, MEX3C, MFGE8, MIA3, MICAL1, MID1IP1, MIDEAS, MIPOL1, MISO1, MLLT10, MLXIPL, MMP10, MMP11, MMP21, MMP27, MMP28, MNT, MOGAT3, MOK, MORN4, MOV10L1, MPO,
MPP3, MRC2, MRGPRX3, MRNIP, MSANTD3-TMEFF1, MSH5, MTA1, MTA3, MTHFD1L, MTHFD2, MTIF2, MTMR11, MTO1, MTURN, MTX3, MUS81, MXI1, MYCL, MYL5, MYLK4, MYO15B, MYO1D, MYO9A, MYOCD, MYOF,
MYSM1, NAALADL2, NABP1, NARS1, NATD1, NBAS, NBEA, NBPF1, NBPF10, NBPF12, NBPF15, NBPF26, NBPF8, NBR1, NCAM1, NCOA3, NCOA7, NECAB3, NEK3, NEO1, NF2, NFASC, NFAT5, NFATC4, NFE2L1,
NFKB2, NIBAN1, NIPAL2, NIPBL, NKD2, NKTR, NKX6-2, NLRP2, NMNAT3, NOB1, NOMO2, NOTCH2NLC, NOTCH3, NOTUM, NOVA2, NPEPL1, NPHP3, NPIPB13, NPIPB2, NPIPB4, NPIPB5, NPIPB7, NPRL2, NPRL3, NR1D2,
NRBP2, NRG1, NSD3, NSUN7, NT5E, NUDT18, NUPR1, NXPH4, NYAP1, OBSCN, OGFRL1, OGN, OGT, OPHN1, OPTN, OR4D1, OR8H1, ORM2, OSBPL6, OSBPL9, OSER1, P4HA2, PABPC1, PABPC1L, PACSIN3,
PALLD, PALM3, PAN3, PARD3, PARP3, PARP6, PATJ, PBXIP1, PCBP2, PCDH1, PCED1A, PCK2, PCNX1, PCNX2, PCOLCE, PCSK4, PDCD6IP, PDIA5, PDLIM2, PDZD4, PEAK1, PEDS1, PERP, PEX5L, PGGHG,
PGM3, PGPEP1, PHC1, PHF21A, PHF3, PHGDH, PHYKPL, PIEZO1, PIGL, PIP4P2, PIP5KL1, PITPNM3, PJA1, PJVK, PKD1, PLA2G6, PLCG2, PLD3, PLEKHA1, PLEKHA5, PLEKHG1, PLEKHG2, PLEKHH2, PLGLB2, PLSCR1,
PMAIP1, PMS2, PNCK, PNISR, PNKD, PNMA2, PNMA8A, POFUT2, POLG2, POLL, POLR3D, POLR3GL, PON1, PORCN, POU2F1, POU6F1, PPARGC1B, PPM1M, PPP1R15A, PPP1R18, PPP1R26, PPP1R9A, PPP2R2C, PPP3CA, PRDM16,
PRDM5, PREPL, PRKAB2, PRKCG, PRNP, PRODH, PROM2, PRPSAP1, PRX, PSAT1, PSPH, PTCD2, PTK2B, PTPDC1, PTPN12, PTPN14, PTPN3, PTPN9, PTPRD, PTPRF, PTPRH, PTPRQ, PXDC1, PYGB, PYGL,
R3HDM2, R3HDM4, RAB11FIP5, RAB2B, RAB39B, RAB3GAP2, RAB4B, RAB5A, RAB6A, RABGAP1L, RAD23A, RAP1GAP2, RAP1GDS1, RAPH1, RASGRF2, RASSF4, RASSF8, RBCK1, RBM33, RBM5, RBP5, RCBTB1, RCN1, RECQL5, REL,
RELB, REM2, REPS1, RFNG, RGL2, RGMB, RHBDD1, RHEBL1, RHOB, RIMS3, RIPK2, RNF14, RNF146, RNF213, RNF215, RNF217, RNF41, RNF44, ROBO3, RSKR, RTL9, RUSC2, S100P, S100PBP, SACK1G,
SALL4, SAMD4A, SARS1, SASH1, SAXO4, SAXO5, SCAPER, SCARB2, SCG2, SCRN1, SEC14L1, SECISBP2, SEL1L, SEL1L3, SELENOV, SEMA3E, SENP7, SEPHS2, SEPTIN5, SERPINA3, SERPINE1, SERPINF1, SESN2, SETD5, SEZ6L2,
SFTPA2, SGK1, SGPL1, SGTB, SH2B3, SH3BGRL, SH3BP2, SH3KBP1, SH3RF1, SH3YL1, SHC1, SHFL, SHMT2, SHOX, SIAH1, SIGLEC5, SLC12A4, SLC16A5, SLC16A8, SLC16A9, SLC1A4, SLC1A5, SLC25A28, SLC25A29, SLC25A36,
SLC26A11, SLC27A1, SLC2A11, SLC2A3, SLC34A3, SLC35G6, SLC38A1, SLC38A2, SLC39A14, SLC3A2, SLC41A3, SLC43A1, SLC45A1, SLC4A3, SLC4A5, SLC5A11, SLC67A1, SLC6A9, SLC7A1, SLC7A11, SLC7A2, SLC7A5, SLC9B2, SLCO2A1, SLFN5,
SLFNL1, SMAP1, SMIM3, SMIM36, SMOX, SMURF2, SNAPC3, SNRPN, SOCS4, SOX2, SPAG9, SPATS2L, SPG11, SPIN3, SPINK8, SPMIP4, SPRED3, SPRY4, SPSB3, SPTAN1, SQOR, SRPK3, SRRM3, SRSF12, SS18L1,
STARD13, STC2, STK16, STK24, STK36, STK4, STK40, STX16, STX4, STX6, STX7, SULT4A1, SV2A, SYCE1, SYNE3, SYNGAP1, SYT17, SYTL1, SYTL2, SZT2, TAB3, TAF4B, TAFAZZIN, TAGLN, TANC2,
TARBP1, TAX1BP1, TBC1D26, TBC1D3L, TBC1D5, TCEA1, TCF12, TCF7L1, TEAD1, TEAD3, TENM4, TESMIN, TEX22, TEX38, TFCP2L1, TFDP2, TGIF1, THNSL2, THOC5, TIRAP, TLCD2, TLE6, TM6SF1, TMC3, TMC6,
TMEM131, TMEM150A, TMEM150C, TMEM219, TMEM268, TMEM41B, TMEM43, TMEM59L, TMEM67, TMEM74B, TMEM87B, TMIE, TMPRSS4, TNFRSF10B, TNK1, TOP1MT, TP53, TPM4, TRAF1, TRAF5, TRAPPC6A, TRIB1, TRIB3, TRIM16, TRIM25,
TRIM46, TRIM56, TRIM66, TRIM73, TRIQK, TRPM4, TRPT1, TSC1, TSEN15, TSPYL2, TTC16, TTC17, TTLL3, TUBE1, TUBG2, TUFT1, TUT4, UAP1, UBAC2, UBE2Z, UBR4, UGGT2, UHRF2, ULBP1, ULK2,
UNC5B, UPP1, USP11, USP3, USP34, USP40, UST, UVRAG, UVSSA, VAMP2, VANGL2, VAT1, VEGFA, VEZF1, VIM, VLDLR, VPS13B, VPS13C, VPS28, VPS8, VRTN, VWA3B, VXN, WARS1, WBP2,
WDFY3, WDR25, WDR26, WDR27, WDR41, WDR45, WDR83, WEE2, WIPI1, WNK1, WSB1, WTIP, WWC1, WWC2, XAGE5, XBP1, XPOT, YARS1, YBX3, YIPF2, YPEL5, ZBED3, ZBTB21, ZBTB26, ZBTB32,
ZBTB37, ZBTB38, ZBTB4, ZBTB43, ZBTB46, ZBTB47, ZBTB7B, ZC3H12C, ZC3H6, ZC3H7A, ZCCHC7, ZCCHC8, ZDBF2, ZFAND3, ZFP36L1, ZFP69B, ZFP90, ZFYVE9, ZKSCAN1, ZKSCAN7, ZMAT1, ZMYM2, ZMYND10, ZMYND11, ZNF10,
ZNF12, ZNF121, ZNF213, ZNF217, ZNF226, ZNF236, ZNF25, ZNF26, ZNF266, ZNF280C, ZNF354A, ZNF354C, ZNF383, ZNF391, ZNF410, ZNF419, ZNF44, ZNF449, ZNF451, ZNF461, ZNF467, ZNF471, ZNF496, ZNF501, ZNF514,
ZNF518B, ZNF521, ZNF528, ZNF529, ZNF558, ZNF568, ZNF577, ZNF581, ZNF587, ZNF589, ZNF600, ZNF605, ZNF610, ZNF615, ZNF616, ZNF621, ZNF641, ZNF667, ZNF674, ZNF711, ZNF766, ZNF770, ZNF773, ZNF780B, ZNF783,
ZNF83, ZNF84, ZNF846, ZNF853, ZNF891, ZP3, ZSCAN29, ZSCAN30, ZXDB, ZXDC, ZYX

Down-regulated or lower (858):
COX14, TXNIP, DCTPP1, ANAPC7, FADS2, LDHA, SAPCD2, ASF1B, RFWD3, TDP1, SLC35A4, HBA2, ZNF430, ATP5ME, COPB2, LYAR, PTMA, TOP2A, MPDU1, RCC1L, POLDIP2, CHAF1A, ATPAF1, ZNF367, MCM6,
TPGS2, DHFR, MESD, APOBEC3C, GPNMB, PIF1, SOAT1, TCEAL9, PSMB5, KIF4A, ATP5PF, CROT, HNRNPA2B1, SKIC8, LOC112694756, MRPS14, MIS18A, CRELD2, GEMIN4, SQLE, DDX23, NDUFA2, GAMT, MUL1, TOPBP1,
ZNF672, PSMG3, ILF3, ARF3, SURF4, FAM111B, GMNN, RRS1, FAM133B, SEC23IP, MFAP1, SEC61G, TRUB2, H1-10, DDX1, APEX2, PCYT2, UBE2C, MFAP3, SUPT16H, PA2G4, DNTTIP2, PFDN1, FIRRM, TXNDC17,
NPPC, ATP5MF, HSPA4, EIF4E2, GORASP2, CDC25C, GINS2, NDUFS2, WDHD1, TARBP2, H2AC6, ATP5F1A, CEP55, GTF2F2, MMAB, TMEM50A, BUB1, RFC2, LAMTOR4, STIL, TRMT10C, PARP2, SZRD1, VDAC3, DDX46,
EXTL3, ZNF551, HSPA1B, HMGCS1, RAN, EIF2B2, SIRPA, GPSM2, PGK1, GLE1, DNAJA1, RANBP1, FDFT1, ANXA6, CTNNB1, SNN, GRWD1, PSMA3, WDR81, MRPL13, TMEM248, NAA38, IFITM2, TPST1, EIF2S1,
NPC2, MUSK, U2AF1, CDC5L, BTG2, RBM12, TOMM6, KIF2C, PIM2, NDUFV1, KDM1A, PSMA2, MRFAP1, VWA1, LDHB, RFC5, ADI1, ATP1B3, B4GALT5, E2F7, CXXC5, RBMXL1, UPF3B, ANAPC15, SMN1,
CHMP7, NFYA, RAB8A, NLRP2B, SMIM7, NDUFC2, SHMT1, CLPB, CDKN2D, JPT1, ITPRIPL1, PIK3R3, MRPL20, UBR7, LGALS3BP, PSMD6, SKA3, MTHFD1, ATAD2, KIF20A, XRCC6, ALYREF, COQ3, FN3KRP, RCC1,
METRN, PPP1R8, SNU13, PSMD7, RDH11, SDF2L1, EARS2, PSMD2, TUBB2B, ATP5PB, SLC36A1, FAHD1, GNAI2, SENP8, ACTL6A, ATP5F1E, PPP2R1B, TP53I3, CENPF, EMC6, AURKA, PIGU, SREBF1, FECH, UBIAD1,
ALDH1B1, CCNB2, UHRF1, ATP5MC3, GALK2, CLN6, PSMC2, NUDT1, PFAS, COG4, EXOSC2, UBAC1, DGCR2, DHX15, GPN3, KHSRP, KANK2, NACC2, TUBG1, MCM8, TOR3A, TREM2, HAT1, MCMBP, RUVBL1,
DYNLT1, PSMD1, PSMB1, ARRDC4, PSMB2, SPAG5, CDCA4, LSM3, ESD, TUBB6, EIF4A3, DHX9, KIF22, NDUFA8, DMAC1, SNX1, DOLK, NMU, DUT, FOXK2, PRDX2, HYAL2, SUV39H1, MCAT, PSMD13,
ANK1, IVD, POLR3H, MVK, BCL2L12, CPPED1, CKAP2, ACAD9, KRT8, TACC3, FUBP1, MANF, SMC1A, YWHAH, BAZ1A, HYLS1, H3C7, RNASEH2C, TIMM21, MT1X, MRPL41, RNASEH2A, ZDHHC6, METTL13, CKAP2L,
ICMT, SLC25A11, GFM1, VRK1, DNMT3B, CCNA2, YWHAB, ETFB, RBX1, TYMS, SIVA1, UBTF, CDCA3, DDX39A, CSNK2A3, POLE3, TRIP13, ADIPOR2, BRI3BP, CALM3, ELAC2, GAPDH, SNRPD3, UTP18, PYDC1,
LMNB1, ADPGK, CAPRIN1, NCAPH, SPDL1, HSPE1, CHI3L2, IPO9, PRPF4, MCM5, KIF23, DHCR7, PCDHAC2, CKB, NCAPD2, CCDC77, UPF2, ZNF286A, WDR76, H3Y1, IFI30, CCNF, DNAJB5, NDUFA1, FZR1,
VCP, SCFD2, ALG1, CLSPN, LGALS1, TCTA, ELOA, XRCC1, DCAF6, DEGS1, MPV17L2, CENPE, NUP62, RBBP6, SAC3D1, TUBB, JPT2, PDZD2, TMA7, PSMC1, GALNT11, ENSA, ETF1, CDCA5, TOMM40,
AHSA1, UQCR10, NDUFAB1, NOP10, POLR2B, RPL36AL, YWHAE, SOD1, SLC35B2, INSIG1, CLN5, HNRNPC, GLYR1, FGFR3, NUF2, TICRR, CALM1, RAI1, TUBA1B, LMNB2, NUP50, PHGDH, SLC2A2, SNRPD2, ZNF43,
HNRNPL, KIAA2013, TUBGCP5, H1-2, EGFL7, E2F1, KIFC1, C1R, FUS, GTSE1, SRSF6, CDCA8, NCOA4, NUP88, E2F8, PRSS23, PGAM4, DDX28, SFPQ, CCDC85C, DAD1, TUBB2A, AHDC1, PPP5C, ZCCHC3,
ENTPD7, PARP1, PSMC3, BIN3, MRTO4, FOXA1, PSPC1, COA7, MCM3, CDC123, ATCAY, SLC25A4, OGDH, CCDC167, OST4, HSP90AA1, TRMT112, SNRPA1, GTF3C5, POLR1A, CEP295, KLHDC3, NUP160, C1GALT1C1, ACTR1A,
MYBL2, SOAT2, NUP107, LSM6, TSLIG3A, PRELID1, DTYMK, DLST, GTF3C4, U2AF2, CETN2, SREBF2, NCAPG2, ALDH7A1, SHCBP1, ATXN7L3, UBE3C, EPHB6, EMP3, PSME2, DEPDC1B, MACROH2A1, PMPCA, TOE1, THRAP3,
TOMM5, HJURP, CDCA2, TOMM22, CDC45, AP2S1, CBX1, FKBP5, H2AZ2, NUDT5, GRB2, BRD8, BCLAF1, PHAF1, DNAJC9, MRPL51, CCAR2, EIF4A1, TSFM, PTRH2, OSMR, SNRPG, STMN1, FDPS, AP1B1,
NSF, SRSF7, SPC25, TXNL4A, PSMB4, CAP1, FIS1, SS18L2, TMEM138, CDC6, MCM7, GJD3, DDB1, POLA1, HNRNPDL, SRPRB, MAPRE1, PFDN6, RBM8A, FOXRED2, TNFRSF1A, SUOX, IGFL1, ARHGAP11A, RABL6,
ATP5MG, COMMD1, HNRNPA0, SNRPE, FAM20C, NUSAP1, LARS2, HDAC1, ENC1, CUL1, SLC4A8, SRSF2, MAPK8IP2, BRCA1, GINS3, GBE1, HNRNPK, DOLPP1, GSR, RRP1B, CHAF1B, CACNG2, CCT4, IARS2, TFDP1,
UBL5, UBFD1, COPS9, ALDH4A1, AURKAIP1, RRAGA, REXO2, DYNLL1, MIS18BP1, H2AX, CCDC137, POLD3, PAQR4, DPP3, PPIF, TALDO1, BRCC3, AP1G1, DCBLD1, MRPS17, ESPL1, H2AZ1, UNG, SMC4, TARS2,
TSPAN17, PARK7, PPIH, EMC10, KNSTRN, COX16, H3-3B, NCAPH2, AURKB, VANGL1, HSPD1, NELFCD, TXNRD2, TIMM23, FOXRED1, ARMC6, MT1F, NDC80, ARPC1A, MSH6, MTRF1L, KIF15, POLD1, TRAPPC3, ENDOD1,
CENPX, TXN2, UBE2L3, DNAJC5, HILPDA, BUB1B, LIMA1, RNF145, CCNB1, CYB5B, BANF1, CCT8, NT5C2, LRIG1, PGAM5, SMC3, PSMA5, COLEC12, SAP18, RAD51C, WNT5B, AKT1S1, YBX1, ARPC3, EXO1,
FOXM1, XRN2, OLFM1, NPEPPS, UBA1, HSPA8, MEPCE, CCT7, POMP, LPCAT1, ZFP92, HTRA4, CTCF, NME1, RFC4, UQCRFS1, STARD7, GINS4, PKM, PHF19, TCF19, AIFM1, HMGN2, NDUFS5, CKS2,
KNL1, MOGAT2, XRCC5, TRIM49B, POLR1B, C1QBP, SRSF8, CDC20, HNRNPF, PPY, DLGAP5, RBM14-RBM4, LDLR, ZNF511, GDF11, ILF2, SRP14, PRC1, CD59, C12orf57, NDUFS3, UMPS, OAT, UBE2O, POGLUT3,
THEM6, AEN, CPAP, ALDH3A2, ZBED1, COX17, FBXO5, FASTKD5, MRPS7, MAD2L2, VOPP1, PEPD, PPHLN1, NASP, NUP85, RBL1, GEMIN6, ANP32A, BMS1, SLC25A13, TSEN34, KIF14, NCBP1, LSM7, HSPA1A,
CCT3, PSMB6, PSMA7, HS6ST1, FRMD8, VPS25, NUDT9, CDK2, CCDC18, ZNF544, SAMHD1, SMARCA5, BLOC1S1, POLK, HNRNPR, RACGAP1, CCNE1, FARP2, SDF2, WDR77, KPNA2, ARMC8, TMEM256, CENPW, GOLM1,
PSRC1, CTR9, EXOSC9, ARLN, NDUFB4, ASRGL1, IFITM3, MEA1, PRELID2, RRM1, TK1, ENTPD4, APEH, HSPH1, FEN1, XXYLT1, NAT14, GPN1, MRM2, EDEM2, NOP58, CCDC117, KIF18B, UNC119B, BCCIP,
COX6C, WBP11, ERG28, NUDC, PEBP1, PRPS1L1, DDX54, ZWINT, GATC, NAT10, RANBP3, MLEC, POLA2, FTSJ3, PCBP1, TMEM14A, DNA2, GDI2, CDC25A, SPC24, ARHGAP19, RAB33B, CERK, SNRPC, POP5,
CDKN2C, PARP9, PBK, LLPH, ERCC6L, MRPL14, MSRB1, KIF11, HNRNPAB, COX7B, POLR2L, MGST2, ALAS1, SAAL1, PON2, MYL6, TMEM35A, SEPTIN9, ISG15, LARP7, DYNC2I2, S100A13, DBI, NUP35, CYRIA,
CCT6A, S100A1, TUBA1A, PLK1, IFT22, GIPC1, DNAJB1, WDR33, GOT2, SACK1D, RBM23, TPX2, PIMREG, PSMB3, MCM4, CHST10, PPIA, PCNA, BIRC5, DOHH, MINPP1, SNRPB, BST2, RPS6KA4, BAG1,
TUBB3, MRPS31, IFITM1, UQCR11, ANLN, NCAPD3, FANCI, USP5, PDK3, PITHD1, NUP205, NCAPG, CSTF3, PTPMT1, PKDCC, PDCL3, CES2, MCM10, TIMM17A, SPPL2A, DCLRE1B, RPS26, PRDX1, MRPS21, RRM2,
COX20, KPNB1, MTFP1, CFDP1, DHCR24, PDHB, HNRNPD, HNRNPU, TUBB4B, PIK3R2, SLC25A20, CORO1A, FXYD3, HNRNPM, TFRC, TUBA1C, PHB1, MANEAL, POGLUT2, SNRPF, COQ7, PIGW, CENPK, CENPM, NT5DC2,
CENPI, SLC25A15, PLIN3, ROGDI, LPCAT3, M6PR, ELAVL1, TOP1
